Organism: Homo sapiens
Source: Enrichr library Old CMAP
Set type: genes differentially expressed after treatment with a drug or compound
Resource: http://www.broadinstitute.org/cmap/

Up-regulated or higher (100):
PRTN3 PAPPA FLT1 MARK1 SLITRK3 CFP ALDH1L1 ZNF384 NF1 RAPGEF5 KCNN1 CALHM2 DUOX2 LRAT PCDH17 DOCK5 PTGER1 ZNF3 EPX ADM2 CHRNA9 MYL10 SULT4A1 PCDH9 LINC03124
ADAMTS20 PYY ZNF467 PLK3 PADI2 CYP3A5 CPA2 TLK1 CLDN1 ALPG SMPX CYP2C9 SPATA6 OAS1 PRKCI SIRPA DRP2 CPN2 RNF208 SCAPER RASGRF1 LRRN2 CCL22 ZZEF1 SLC28A1
PAX8 G3BP1 PMS2P3 KRT24 THEMIS2 CACNB1 CLEC4E CSPG4 AP2A2 NDN CD1E ACAN ICA1 PLP1 MYO15A INSL4 DNMT3A NUP188 RND1 FXYD1 FCAR ICOSLG CCDC121 GIPR ITGA7
FMNL1 KLHL25 SMIM14 ZC3H7B SPDEF LAG3 UPK1B SHOX2 NPY2R FASLG WAS PIP5K1B ADCY1 PRDM1 MDM2 PDE8B ATP10A CD6 SWAP70 RTCA PREX2 CLTB GPX3 QTGAL DYM

Down-regulated or lower (100):
- ABHD18 (abhydrolase domain containing 18)
- ACSS3 (acyl-CoA synthetase short chain family member 3)
- ADGRB2 (adhesion G protein-coupled receptor B2)
- ALDH3A1 (aldehyde dehydrogenase 3 family member A1)
- ALG12 (ALG12 alpha-1,6-mannosyltransferase)
- ANKZF1 (ankyrin repeat and zinc finger peptidyl tRNA hydrolase 1)
- ARRB2 (arrestin beta 2)
- BAHD1 (bromo adjacent homology domain containing 1)
- BET1L (Bet1 golgi vesicular membrane trafficking protein like)
- BRAF (B-Raf proto-oncogene, serine/threonine kinase)
- CAMKMT (calmodulin-lysine N-methyltransferase)
- CBX4 (chromobox 4)
- CFAP69 (cilia and flagella associated protein 69)
- CHD8 (chromodomain helicase DNA binding protein 8)
- CHM (CHM Rab escort protein)
- CHST8 (carbohydrate sulfotransferase 8)
- CORO1A (coronin 1A)
- CUZD1 (CUB and zona pellucida like domains 1)
- DGCR11 (DiGeorge syndrome critical region gene 11)
- DOC2A (double C2 domain alpha)
- DOCK1 (dedicator of cytokinesis 1)
- EPHX2 (epoxide hydrolase 2)
- FAM120C (family with sequence similarity 120 member C)
- FAM184A (family with sequence similarity 184 member A)
- FGL1 (fibrinogen like 1)
- GCNT2 (glucosaminyl (N-acetyl) transferase 2 (I blood group))
- GMPR (guanosine monophosphate reductase)
- GTF3C5 (general transcription factor IIIC subunit 5)
- H1-3 (H1.3 linker histone, cluster member)
- H1-4 (H1.4 linker histone, cluster member)
- H2AJ (H2A.J histone)
- H4C3 (H4 clustered histone 3)
- HAAO (3-hydroxyanthranilate 3,4-dioxygenase)
- HAUS2 (HAUS augmin like complex subunit 2)
- HIVEP3 (HIVEP zinc finger 3)
- HOXA4 (homeobox A4)
- HOXA7 (homeobox A7)
- HOXC8 (homeobox C8)
- HYI (hydroxypyruvate isomerase (putative))
- HYMAI (hydatidiform mole associated and imprinted)
- IL4R (interleukin 4 receptor)
- JCAD (junctional cadherin 5 associated)
- KRT8P12 (keratin 8 pseudogene 12)
- KRT9 (keratin 9)
- LOC100287025
- LOC202181
- LOC51152
- LOC729991
- LRRC37A3 (leucine rich repeat containing 37 member A3)
- LRRC61 (leucine rich repeat containing 61)
- LSM14B (LSM family member 14B)
- METTL25B (methyltransferase like 25B)
- MFGE8 (milk fat globule EGF and factor V/VIII domain containing)
- NEO1 (neogenin 1)
- NME5 (NME/NM23 family member 5)
- NPDC1 (neural proliferation, differentiation and control 1)
- NT5M (5',3'-nucleotidase, mitochondrial)
- OR2F1 (olfactory receptor family 2 subfamily F member 1)
- PADI1 (peptidyl arginine deiminase 1)
- PAQR5 (progestin and adipoQ receptor family member 5)
- PODXL2 (podocalyxin like 2)
- PPP2R3B (protein phosphatase 2 regulatory subunit B''beta)
- PRKX (protein kinase cAMP-dependent X-linked catalytic subunit)
- PRR14L (proline rich 14 like)
- PRR15L (proline rich 15 like)
- PRSS53 (serine protease 53)
- QSER1 (glutamine and serine rich 1)
- RAB3IL1 (RAB3A interacting protein like 1)
- RBMS3 (RNA binding motif single stranded interacting protein 3)
- RFX7 (regulatory factor X7)
- RHOBTB2 (Rho related BTB domain containing 2)
- RHPN1-AS1 (RHPN1 antisense RNA 1)
- RNF122 (ring finger protein 122)
- RPGRIP1L (RPGRIP1 like)
- RUNX1-IT1 (RUNX1 intronic transcript 1)
- RWDD2A (RWD domain containing 2A)
- SAMD9 (sterile alpha motif domain containing 9)
- SAYSD1 (SAYSVFN motif domain containing 1)
- SCIN (scinderin)
- SLC25A23 (solute carrier family 25 member 23)
- SLC4A3 (solute carrier family 4 member 3)
- SMG1 (SMG1 nonsense mediated mRNA decay associated PI3K related kinase)
- SREBF1 (sterol regulatory element binding transcription factor 1)
- STAG3L1 (STAG3 cohesin complex component like 1 (pseudogene))
- STARD3 (StAR related lipid transfer domain containing 3)
- TAB1 (TGF-beta activated kinase 1 (MAP3K7) binding protein 1)
- TANC2 (tetratricopeptide repeat, ankyrin repeat and coiled-coil containing 2)
- TBC1D8B (TBC1 domain family member 8B)
- TEP1 (telomerase associated protein 1)
- TGFB3 (transforming growth factor beta 3)
- TINF2 (TERF1 interacting nuclear factor 2)
- TOM1 (target of myb1 membrane trafficking protein)
- TPCN1 (two pore segment channel 1)
- TRIM26 (tripartite motif containing 26)
- TUBA3D (tubulin alpha 3d)
- UBQLN4 (ubiquilin 4)
- VLDLR (very low density lipoprotein receptor)
- WFDC2 (WAP four-disulfide core domain 2)
- ZNF276 (zinc finger protein 276)
- ZNF767P (zinc finger family member 767, pseudogene)

Gene set: mepenzolate bromide-3748
